Organism: Mus musculus (genes given as human orthologs)
Source: ChEA3 benchmark signatures
Content: genes that go down after a single transcription factor is knocked out, knocked down or overexpressed (GEO study)

Genes (179):
APLP1 AZGP1 ADIPOQ ADRA2A SIGLEC5 GGT1 HYI S100G OMA1 SMIM5 HSD17B2 SLC10A2 FABP1 AICDA NTS AGMAT BGLAP COMMD5 PRAP1 HP TRIM55 CCL25 AMN ALDH1A1 SCT
RIMKLA PPY CDKN1C MS4A5 ADAM18 CHGA TIMM10B TRAF1 ANKRD53 TNNT1 CDH3 WFDC2 HKDC1 KDM5D AMBP BLVRB MT2A STK17B TMT1B LRP12 CYP4B1 FRS3 RETREG1 TSSK6 YIPF5
SELENBP1 ITPKA MRAP CD7 AOC1 LRRC19 TMEM171 MFSD6L PLA2G12B MYH7 SAT2 APOBEC4 SLC40A1 SLC47A1 GARIN5A HCST HPGD HAO2 MGST2 BMP3 TMEM82 PRXL2B APOL6 LPL GSDMA
GAL3ST2 CBR1 UGDH CMBL NRP2 NEU1 MAL CKMT2 ACTB TRPM6 NR1I3 TGM3 TMEM35A GDPD2 REG3A APOC1 FMO5 BEST2 STRA6 ZDHHC19 CFD MT1A FBXL20 ASPA COL8A1
PDGFB SMARCC2 KCNE2 THNSL2 SLC46A1 CD300LF RHBG SLC22A4 PDK4 PRDM11 SLC35E3 RBP2 AMFR EDN1 SLC30A10 VNN1 SELENOP DRC1 LYZL4 TTLL6 CIMAP1B PADI2 GPATCH1 SARDH NQO1
GPT IDO1 RORC ABCG5 CUBN GUCA2A ASPG AKR1D1 IRF7 SPINT2 AGXT SULT1A1 PLEKHG6 OPTC TMIGD1 ISX FFAR4 SLC16A9 SAMD15 CRIP1 CYP2S1 MIER3 PLIN1 PPFIA3 ENTPD5
ANKRD37 SOWAHA SHISA3 SLC16A11 SLC2A6 RABGEF1 CTNND2 ACOX2 H2BC4 ANGPTL4 AGR3 DIO1 KLHDC9 HOXD10 COX7A1 CCN3 ARG2 MYCBPAP TPH1 EPHX2 UNC93A SULT1D1P GAL DIO3 NECAB1
SLC37A2 PRSS23 ACE2 ADGRG2

Experiment: RUNX1 KO MOUSE GSE34292 CREEDSID GENE 2396 DOWN
